GALNT2
Homo sapiens, Harmonizome dataset LINCS L1000 CMAP CRISPR Knockout Consensus Signatures

polypeptide N-acetylgalactosaminyltransferase 2. This gene encodes a member of the glycosyltransferase 2 protein family. Members of this family initiate mucin-type O-glycoslation of peptides in the Golgi apparatus. The encoded protein may be involved in O-linked glycosylation of the immunoglobulin A1 hinge region. This gene may influence triglyceride levels, and may be involved Type 2 diabetes, as well as several types of cancer. Alternative splicing results in multiple transcript variants. [provided by RefSeq, May 2014] (NCBI Entrez Gene Database, 2590)

Link: https://ncbi.nlm.nih.gov/gene/2590
Set type: gene perturbation
Association: gene-gene associations by differential expression of gene A following perturbation of gene B
Measurement: gene expression by L1000 assay

Increased expression (249):
TGFBI, NIBAN1, FGFR3, HHEX, COL4A5, HGSNAT, KIF20A, AGR2, LSM5, MAOA, G6PD, CD302, ABCC4, LYZ, MICAL2, CADM1, HS2ST1, DDAH1, SORL1, MBNL1, CPA3, TPSAB1, EMP2, APLP2, LMO3,
SKP2, RNASE1, DHRS2, HMGN3, XIC, TGM2, TBL1X, NUSAP1, TIMP1, PHTF2, AKR1C3, PIGB, SH3BGRL, MAD2L1, DPYD, PUDP, MYH11, TNS3, TYROBP, RNPS1, PDGFC, NMU, SPEN, CYP2B6, ANXA4,
TMT1A, CBX5, FUCA1, ABCC3, GSTM3, PIR, PFDN4, HIC2, SDC2, NME4, KIF18B, CRKL, PLN, SLC35E2B, MRTFB, LDOC1, OIP5, PSPH, PRC1, COMMD8, SLC2A4RG, NETO2, SLC27A3, LIMCH1, CSRP1,
SERPINA1, RPA3, LGALS1, RERE, NPTX2, CXCL14, PSRC1, TNS1, TXNDC9, SPINK1, DPY19L4, PARM1, SMARCC2, ZBTB16, ISOC1, ADCY9, SVIL, PDGFD, ADAM9, PCDH17, NR2F1, ITPR1, ANKMY2, ZNF512B, PDE8A,
ALCAM, LRP8, TFPI, MAPK1, SLC25A15, CST3, PCCB, NCKAP1, CRTC3, SQLE, PDE10A, CCL19, MANSC1, GDE1, COL14A1, ELF4, COL5A2, MMP2, NOTCH2, NIPSNAP2, ELOVL6, GATA2, ADARB1, LBR, FBLN1,
DPY19L1, ASPM, KRT19, COMT, TMEM106C, NELFCD, MPZL2, F13A1, FBXO5, SLC20A1, TGOLN2, ENC1, NACC2, HS3ST1, WWC3, THAP11, CXCL9, PLOD2, VCAM1, NDNF, SLC38A1, CERK, RTF1, NOTCH2NLA, TIMELESS,
EFR3A, IMPA2, KANK2, PKP4, ARID1A, CCNB1, RAC1, HADHA, ZMIZ1, ABCB6, KRT8, KRT18, PPP1R3C, ARL6IP1, MYBL1, AMIGO2, LMNB1, STK39, PPM1H, GUSB, MATN2, EIF2AK2, PID1, EFHD2, SUV39H1,
MTCL1, POLR3K, UGDH, ZNF580, LRRC17, SEC24D, CDK13, FASN, SNRNP25, LUC7L3, ECT2, SLC37A4, FAM193A, SRRM2, AGL, SEMA3C, CCL21, OLFM1, FLOT2, TSPAN7, IDH1, TMEM131, TMX4, MCCC2, SKAP2,
MACROH2A1, DNMT1, PTK2, CDC7, FADS1, SOCS5, IRS1, LCMT2, SPC25, TSPYL5, SEPTIN7, TMEM97, VBP1, GNAS, PAFAH1B1, PGD, MAGEF1, CD58, HMGB2, MAN1A2, TACC3, FRY, MTMR2, GOLGA8H, IGFBP5,
HERC2, TRAPPC4, VEZF1, ABL1, GNG11, NELL1, DMD, BCL7B, RAPGEF5, MGP, SNAP23, NAA40, ISYNA1, CACNA2D2, HMGB1, LMO2, PLA2G12A, DICER1, ADGRF5, CLEC10A, IFT25, SLBP, BCHE, DES

Decreased expression (250):
ATF3, IFI27, TUBB2A, LTF, KLF6, MX1, KRT14, PPP1R15A, RPS4Y1, ECM1, H2AC6, TNFSF10, DSP, CCN2, MME, HSPB1, BAMBI, S100A7, ADM, CRYAB, S100A9, SERPINB2, KLK10, LCN2, MZB1,
AZGP1, EGR1, IRF7, HLA-B, PCNA, IFI6, PDZK1IP1, MVP, RRAGD, H2BC5, IFI44L, SERPINB9, CFB, F3, ISG20, KLK11, PSAP, GABRP, KLK5, CXCL8, ISG15, IRF1, IVNS1ABP, EGR3, VNN1,
EFNA1, GADD45B, PODXL, IFITM1, UBE2L6, IER3, DIPK1A, ETFB, RGCC, CEACAM1, BHLHE41, GADD45A, PWP1, CXCL1, SERPINB5, JUNB, IFRD2, GPR137B, HERC6, IFIT1, MRPS16, GJA1, CD59, BTG1, OPTN,
ENPP2, PSMB8, DUSP5, EIF5, BBOX1, BPHL, RCAN1, AK4, MCL1, KRT5, NEFH, KLF4, DNAJB9, IFIT3, USP18, DNTT, HEATR1, PLP1, ELF3, NOP56, AKAP12, OAS2, DDIT3, NFIL3, CALB1,
IFI44, KLF9, DEFB1, IER5, INHBA, GSDMB, TRIP6, BEX4, PSMB9, IFIH1, PMAIP1, BIK, NR4A2, MCOLN1, AKIRIN1, FOSL1, HSPA1A, MAFF, DNAJB1, IER2, MAL, LYPD3, GPX1, CA2, CEMIP,
VPS37B, PLIN2, HMGA1, PGGHG, PELI1, CXCL3, HLA-F, MT1X, CASP10, RAB11FIP1, HBEGF, RHCG, PUF60, MSMB, TSPAN1, NKX3-1, CRCT1, OGDHL, KRT6A, ZC3H12A, COG2, IFITM3, LAMC2, NPIPB3, NEAT1,
EDN1, KLF2, MT1H, BAALC, CRK, TARP, POU2AF1, OASL, NR1H2, MAPKAPK2, RPS9, OAS1, H1-2, PLK3, INAVA, AHNAK2, PDE4B, RSAD2, ETHE1, TCN1, CXADR, CTSV, MT1G, ZNF91, HLA-A,
NAMPT, IRS2, CLDN8, S100A14, MT1E, FABP5, ACAA1, RPS14P3, KLK8, ATF4, IRF6, CHAC1, TUBB3, SAT1, SERPINB4, CSNK1E, ELL2, GMDS, SOD2, GYPC, PI3, ASS1, PEPD, EDNRB, STK10,
VDAC2, KRT16, EMP1, RHOH, IL1RN, HMOX1, DUSP2, MUC16, PLIN3, IFI16, LRRN3, HSPA6, ARAP2, NDRG1, SLC2A5, AOC1, SRSF5, SOX4, KLK6, ARG1, CYTIP, MT2A, TMED9, CSRP2, FRMD4B,
TAC1, MCM2, SERPINB6, DNAJA1, IFITM2, EIF5A, GDPD5, DNAJB2, TIMP2, HOMER3, SPON1, CD248, ZFP36, NFKBIA, PXDN, KDM5D, WARS1, CXCL2, RELB, GRN, ZKSCAN1, H2BC21, EGR2, LTB, CRABP2
